CPC004 HA1E 6H-gw 3965 hydrochloride-10.0
Homo sapiens, Enrichr library LINCS L1000 Chem Pert

Set type: genes differentially expressed after treatment with a drug or compound
Resource: https://clue.io/

Up-regulated or higher (54):
- ADM (adrenomedullin)
- CDC42EP1 (CDC42 effector protein 1)
- ADCY2 (adenylate cyclase 2)
- CCKAR (cholecystokinin A receptor)
- BMP7 (bone morphogenetic protein 7)
- ZNHIT6 (zinc finger HIT-type containing 6)
- ADRA1A (adrenoceptor alpha 1A)
- BAZ2A (bromodomain adjacent to zinc finger domain 2A)
- GNAI3 (G protein subunit alpha i3)
- ADAM17 (ADAM metallopeptidase domain 17)
- ZXDC (ZXD family zinc finger C)
- AKAP13 (A-kinase anchoring protein 13)
- CAT (catalase)
- GADD45B (growth arrest and DNA damage inducible beta)
- CCNH (cyclin H)
- GYG2 (glycogenin 2)
- ABCA6 (ATP binding cassette subfamily A member 6)
- CEP76 (centrosomal protein 76)
- ABI2 (abl interactor 2)
- HEMK1 (HemK methyltransferase 1, mitochondrial release factors N(5)-glutamine)
- CRBN (cereblon)
- ADIPOR1 (adiponectin receptor 1)
- IFT122 (intraflagellar transport 122)
- IGF2BP2 (insulin like growth factor 2 mRNA binding protein 2)
- NOTCH1 (notch receptor 1)
- NFIB (nuclear factor I B)
- IL16 (interleukin 16)
- SIRT3 (sirtuin 3)
- FKBP1A (FKBP prolyl isomerase 1A)
- NMT1 (N-myristoyltransferase 1)
- SNHG20 (small nucleolar RNA host gene 20)
- ABCA1 (ATP binding cassette subfamily A member 1)
- CDC40 (cell division cycle 40)
- FAIM (Fas apoptotic inhibitory molecule)
- BFSP1 (beaded filament structural protein 1)
- KIAA0753 (KIAA0753)
- BLZF1 (basic leucine zipper nuclear factor 1)
- COPZ2 (coat protein complex I subunit zeta 2)
- ZNF79 (zinc finger protein 79)
- ZNF783 (zinc finger protein 783)
- DCAF8 (DDB1 and CUL4 associated factor 8)
- ZNHIT2 (zinc finger HIT-type containing 2)
- ZNHIT3 (zinc finger HIT-type containing 3)
- P4HTM (prolyl 4-hydroxylase, transmembrane)
- ZWINT (ZW10 interacting kinetochore protein)
- LETM1 (leucine zipper and EF-hand containing transmembrane protein 1)
- CLDN18 (claudin 18)
- TNK2 (tyrosine kinase non receptor 2)
- ECHDC1 (ethylmalonyl-CoA decarboxylase 1)
- ZXDB (zinc finger X-linked duplicated B)
- CD320 (CD320 molecule)
- CD4 (CD4 molecule)
- DDX3X (DEAD-box helicase 3 X-linked)
- ESR1 (estrogen receptor 1)

Down-regulated or lower (71):
AAK1, ABCG1, ADCK2, ALDH3A2, APIP, APOE, ARFIP1, ARHGAP1, ATP6V0E1, B9D2, BBIP1, CAPN1, CCL17, CCNF, CD7, CLDN14, COPS8, CUL5, CYP51A1, DDX18, DDX19A, DHRS2, DKFZP434A062, DKK3, DMP1,
DNAJC16, DNAJC4, DPYD, DRAM1, DSCR4, DYRK1B, EDNRA, ELN, EPOR, ERBIN, FAM163A, FUBP1, GAR1, GATA3, GJB3, GJD2, GM2A, HUNK, IL22RA1, ITGB4, ITGB5, LILRB3, LPCAT4, MAPKBP1, MARK1,
MTCL1, MTMR2, NALF2, PCMT1, PIGF, PPP1R13L, PPP1R14D, PRB1, PTGES, PTPRC, RBPJ, RRBP1, SIGLEC7, SLC14A2, SYDE1, TCF12, TMEM109, TUBB2A, TXNRD2, ZZEF1, ZZZ3
